Set: KLF13
Organism: Homo sapiens
Source: Harmonizome dataset CM4AI KOLF21J CRISPRi Gene Perturbation Atlas
Set type: gene perturbation
Association: gene-gene perturbation associations by differential expression of gene A following perturbation of gene B
Measurement: gene expression by RNA-seq
Kruppel-like factor 13. KLF13 belongs to a family of transcription factors that contain 3 classical zinc finger DNA-binding domains consisting of a zinc atom tetrahedrally coordinated by 2 cysteines and 2 histidines (C2H2 motif). These transcription factors bind to GC-rich sequences and related GT and CACCC boxes (Scohy et al., 2000 [PubMed 11087666]).[supplied by OMIM, Mar 2008] (NCBI Entrez Gene Database, 51621)

Increased expression (255):
SPMAP2L THPO GPR52 ZCRB1 OR2A12 DMBX1 FAM209A CISH SLC28A2 RGS8 TCN1 LAMB3 TIGIT SH2D6 EPCIP USH1G SFTPB CD34 PADI3 FGF9 CCDC197 AKR1C2 HSD11B1 BRINP2 TRPV6
ANKRD34A SOX18 UPB1 CLEC19A FPR2 GJA10 CDKN2B LMO1 UCP3 GDNF SP7 SNRNP27 OR1L8 ACOT12 DDX53 ERAP2 NR2F2 OR5AS1 PRSS22 FAM81B IRX1 BANF2 STING1 SLC22A7 RTP3
CRX PRSS36 CX3CR1 TMEM82 MUC22 ATOH8 VSX1 MPO UBASH3A ZNF467 CIROZ ELOVL3 CYLC1 SPMAP1 C1QL2 CFAP45 NHLRC4 SLC22A25 CLIP4 TYROBP AVPR1B OTOF H3C13 MINDY4B MYMK
IHO1 SEPTIN12 H2BW2 SMIM33 PCDHGA9 OR7C1 CLDN9 ARID3C SLC5A9 USP26 ZSCAN5B ROBO4 PLIN1 PGAM4 PCDHB8 CLEC12A CD93 SLC6A18 PTPRC LOC390937 ISM2 SNRPA PVRIG TAS2R5 PLVAP
GJA3 DGAT2L6 CLEC4F CLEC9A TNR NT5C1B APLNR NIM1K GNA15 SPZ1 CD28 PRM1 CLEC1A MOBP SHOX SUN5 OR13G1 THTPA NT5DC4 AQP8 SPATA3 PLET1 HUS1B LMOD3 CCL16
KCNN4 GRIN3B EGR2 ZFP92 UTS2R KCNV1 CXCR5 FGR ARR3 EFCC1 ART4 AQP1 DKK1 TMEM156 SPNS3 TGM1 TGM6 SDSL PPP1R3C WNT4 ANGPTL5 DRC7 EVI2A GOLGA8N PHACTR3
ANGPTL6 DEFB134 PPP1R27 ADGRF1 MEPE SLC25A31 KCNA2 DDI1 CPN2 CARNS1 EFNB3 MYT1L TBX22 DPF3 MAGEB17 TMEM45B TXLNB PPIL3 U2AF1 GSTP1 RORB SLC12A6 RPL30 SYNGR2 S100A13
HTR2B MLF1 RPS2 FAM216A AGAP4 IL17D ADCY3 RPL19 NANOS1 SLC7A5 EMILIN3 ZC3H7A GPRC5D RPL8 MDGA2 ATP1A4 TMEM176B ZCCHC17 COMMD9 PSORS1C1 SPON2 ACTB RARB RABIF ARPC5
NINL HOMEZ RPS3A SIK1 SLC35G1 ZNF700 MAP7D3 DNAJC14 CNIH1 RALBP1 SPINT2 HPN CRYGD SLC25A22 RALGPS2 EEF1A1 COX5A CUL4A CLDN10 CBS KISS1R SLC25A45 HACD3 KLHL1 RNASEH2C
CFAP418 RPL3L CD47 RAI2 ANKRD42-DT MAP3K19 A4GALT ABI3BP TAF9 CARS2 ZNF408 MADD QPRT DDR2 NPEPPS ZFP69B SCN4A RPS15A LARGE1 ATP6V0E1 TTLL10 CYP2J2 LBP ASMT TIGD2
IGSF23 AP1S1 GDE1 GCNT1 NAP1L1

Decreased expression (130):
- C4orf33 (chromosome 4 open reading frame 33)
- SCN7A (sodium voltage-gated channel alpha subunit 7)
- APOBEC3G (apolipoprotein B mRNA editing enzyme catalytic subunit 3G)
- RAMP1 (receptor activity modifying protein 1)
- CATSPERD (catsper channel auxiliary subunit delta)
- CYSRT1 (cysteine rich tail 1)
- B3GNT9 (UDP-GlcNAc:betaGal beta-1,3-N-acetylglucosaminyltransferase 9)
- ABCG4 (ATP binding cassette subfamily G member 4)
- RASGRF1 (Ras protein specific guanine nucleotide releasing factor 1)
- IRX4 (iroquois homeobox 4)
- LOC124900192 (uncharacterized LOC124900192)
- KIF19 (kinesin family member 19)
- TRPM8 (transient receptor potential cation channel subfamily M member 8)
- GH1 (growth hormone 1)
- ROM1 (retinal outer segment membrane protein 1)
- ABCA10 (ATP binding cassette subfamily A member 10)
- PRSS51 (serine protease 51)
- TRIM73 (tripartite motif containing 73)
- SHCBP1L (SHC binding and spindle associated 1 like)
- COXFA4L2 (cytochrome c oxidase hypoxia associated subunit FA4L2)
- SPMIP11 (sperm microtubule inner protein 11)
- FMO2 (flavin containing dimethylaniline monoxygenase 2)
- SLC2A3 (solute carrier family 2 member 3)
- MYEOV (myeloma overexpressed)
- IL16 (interleukin 16)
- SBSN (suprabasin)
- GOLGA6L4 (golgin A6 family like 4)
- AKR1D1 (aldo-keto reductase family 1 member D1)
- ITK (IL2 inducible T cell kinase)
- CX3CL1 (C-X3-C motif chemokine ligand 1)
- TM4SF20 (transmembrane 4 L six family member 20)
- PEAR1 (platelet endothelial aggregation receptor 1)
- IL12A (interleukin 12A)
- SSC5D (scavenger receptor cysteine rich family member with 5 domains)
- HSPA1L (heat shock protein family A (Hsp70) member 1 like)
- FCRLB (Fc receptor like B)
- GJC2 (gap junction protein gamma 2)
- OPRK1 (opioid receptor kappa 1)
- AP1G2 (adaptor related protein complex 1 subunit gamma 2)
- TMED6 (transmembrane p24 trafficking protein 6)
- LAMB4 (laminin subunit beta 4)
- SERPINI1 (serpin family I member 1)
- SGK2 (serum/glucocorticoid regulated kinase 2)
- SSUH2 (ssu-2 homolog)
- ZNF469 (zinc finger protein 469)
- TRIM41 (tripartite motif containing 41)
- KCNN2 (potassium calcium-activated channel subfamily N member 2)
- ZNF776 (zinc finger protein 776)
- PDE6G (phosphodiesterase 6G)
- ZNFX1 (zinc finger NFX1-type containing 1)
- BATF3 (basic leucine zipper ATF-like transcription factor 3)
- GDF15 (growth differentiation factor 15)
- ALDH1L1 (aldehyde dehydrogenase 1 family member L1)
- TSC2 (TSC complex subunit 2)
- KLF13 (KLF transcription factor 13)
- ZNF195 (zinc finger protein 195)
- UNK (unk zinc finger)
- ZNF75A (zinc finger protein 75A)
- NUP214 (nucleoporin 214)
- TOMM40 (translocase of outer mitochondrial membrane 40)
- RNASE4 (ribonuclease A family member 4)
- TIFA (TRAF interacting protein with forkhead associated domain)
- SPX (spexin hormone)
- IQCE (IQ motif containing E)
- SPAG1 (sperm associated antigen 1)
- ATP7B (ATPase copper transporting beta)
- EML2 (EMAP like 2)
- SOCS6 (suppressor of cytokine signaling 6)
- PHYH (phytanoyl-CoA 2-hydroxylase)
- LRRC40 (leucine rich repeat containing 40)
- SNX2 (sorting nexin 2)
- VKORC1L1 (vitamin K epoxide reductase complex subunit 1L1)
- DAAM1 (dishevelled associated activator of morphogenesis 1)
- H1-1 (H1.1 linker histone, cluster member)
- TMEM79 (transmembrane protein 79)
- SCART1 (scavenger receptor family member expressed on T cells 1)
- PSMF1 (proteasome inhibitor subunit 1)
- LRCH3 (leucine rich repeats and calponin homology domain containing 3)
- ZSCAN20 (zinc finger and SCAN domain containing 20)
- KCNH8 (potassium voltage-gated channel subfamily H member 8)
- NAPA (NSF attachment protein alpha)
- EGF (epidermal growth factor)
- CWC27 (CWC27 spliceosome associated cyclophilin)
- ZC2HC1A (zinc finger C2HC-type containing 1A)
- TRIM8 (tripartite motif containing 8)
- SLC49A3 (solute carrier family 49 member 3)
- DNAJB4 (DnaJ heat shock protein family (Hsp40) member B4)
- PCDHA11 (protocadherin alpha 11)
- CLC (Charcot-Leyden crystal galectin)
- GFI1B (growth factor independent 1B transcriptional repressor)
- DUSP5 (dual specificity phosphatase 5)
- PTS (6-pyruvoyltetrahydropterin synthase)
- PFKFB3 (6-phosphofructo-2-kinase/fructose-2,6-biphosphatase 3)
- CDC6 (cell division cycle 6)
- TOP2A (DNA topoisomerase II alpha)
- OTOGL (otogelin like)
- SLC7A6 (solute carrier family 7 member 6)
- FOXI3 (forkhead box I3)
- FBP1 (fructose-bisphosphatase 1)
- CLK4 (CDC like kinase 4)
- TMEM61 (transmembrane protein 61)
- EXOC6 (exocyst complex component 6)
- RREB1 (ras responsive element binding protein 1)
- BMP6 (bone morphogenetic protein 6)
- DNPH1 (2'-deoxynucleoside 5'-phosphate N-hydrolase 1)
- TMEM11 (transmembrane protein 11)
- NAT14 (N-acetyltransferase 14 (putative))
- DNAL1 (dynein axonemal light chain 1)
- CTF1 (cardiotrophin 1)
- PI15 (peptidase inhibitor 15)
- CDK10 (cyclin dependent kinase 10)
- MOGAT3 (monoacylglycerol O-acyltransferase 3)
- LOX (lysyl oxidase)
- TUBA4A (tubulin alpha 4a)
- ATXN1 (ataxin 1)
- WTAP (WT1 associated protein)
- WDR46 (WD repeat domain 46)
- NDUFAF7 (NADH:ubiquinone oxidoreductase complex assembly factor 7)
- ZNF79 (zinc finger protein 79)
- CCDC110 (coiled-coil domain containing 110)
- JADE3 (jade family PHD finger 3)
- ARK2C (arkadia (RNF111) C-terminal like ring finger ubiquitin ligase 2C)
- DNAJB14 (DnaJ heat shock protein family (Hsp40) member B14)
- VANGL1 (VANGL planar cell polarity protein 1)
- AMD1 (adenosylmethionine decarboxylase 1)
- C19orf47 (chromosome 19 open reading frame 47)
- MTG2 (mitochondrial ribosome associated GTPase 2)
- WDR11 (WD repeat domain 11)
- EFHD2 (EF-hand domain family member D2)
- KCNK17 (potassium two pore domain channel subfamily K member 17)
